# MRPL23

Organism: Homo sapiens
Source: CM4AI KOLF21J CRISPRi Gene Perturbation Atlas, Harmonizome

Up-regulated genes (237):
POU3F2 EFNB1 MAJIN BOLA2B NDUFA9 DXO SPINT4 ADAM2 B4GALNT4 OR2A1 NR5A1 CYP2C9 RNF213 CYP26B1 RPL39L MSX2 SLC6A18 ABHD1 LOC124901449 MCCD1 PTGER1 NLRP6 GRXCR2 ARHGAP20 DNAJB4
CST4 PCDHGC5 FCN3 DEFB107B LIME1 TNFRSF17 ZIM2 CLCF1 TMEM70 MTNR1B RBM4B BCAS1 XCL1 FYN HRCT1 GHDC UNC13C SLC22A9 PATE2 IL18BP CHMP7 ACTRT3 PRELP APOBEC3A CREB5
CHRM4 ITGA8 LRRC61 CFL1 NPY2R SERTM2 RTL9 SSTR4 NWD2 PCDHB7 VTN NPPB TNFSF4 KIF17 NTSR2 CNTN6 DGKH HNF1A FOXI2 KLHL10 EPHB3 SELE GAS2L2 PCDHGA11 TMIGD3
SAA1 MYBPC1 TNNI1 ITIH1 IRAK1 CRYGB CHI3L1 QNG1 C17orf113 ATF6B ZNF541 HEPN1 GADD45G SLC40A1 CHRNA1 FAM135B APOB OCEL1 RNF113B CD27 LYL1 REC114 RPL37 MAGEA10 SLC2A2
MAG OR5A1 PIWIL1 RGS11 LSP1 PCDH20 MAGEA2B RPL30 B2M CCDC28A RANBP3L ZGLP1 SAMHD1 OXGR1 ZDHHC24 THSD8 PRKAR2B MARS1 CORO6 CDH10 RITA1 HDHD2 TGM6 STK25 TREH
GYPB LGALS3 DCDC2 MUC13 HTD2 ZNF616 FNDC8 CCDC116 WFDC9 ZPR1 PTPN7 SLC9C2 NUP160 MYOM3 KIF24 MRPL19 ERVV-1 OSBPL11 DNAJB13 SPATA31G1 LMOD2 PTCRA SLC35G5 TM4SF19 CCR8
DPEP2NB KRTAP12-1 NAA11 AQP1 CLIC5 HAL DCN TBX1 NT5C1A RAX2 SYNGR4 CATSPER3 SLCO6A1 SLC12A9 RETNLB GALNT15 TRPM8 RIIAD1 SIGLEC16 PPARGC1A GABRB1 PI15 LCT GLTPD2 STAT3
PRDM15 WFDC8 NPAP1 MSANTD1 PDYN PITX3 CFP CELF6 KCNN4 AQP9 PUSL1 GLYATL1B GPR55 ELFN2 PRR35 RS1 GPR151 ABCA4 HPR PRAP1 MUCL3 TMEM9 TNRC6A LEPROTL1 ULBP1
PLCL1 FAM177B NUDT4 OOSP1 TCEA3 SPMAP1 MYL4 APOE GARIN4 DDTL ICAM2 GOLGA6L4 IL33 FAM25G PLS3 OR4D10 HES2 C1QL3 EPHX1 AQP10 MBTPS2 OVCH1 KDM1B HLA-DMA KLK12
GTPBP1 TLDC2 ZNF14 GSG1 ACTL10 DRICH1 RPS15A NKX2-6 OR13G1 ERBB2 TRIM31 ZNF367
